BRD-K19327124
Homo sapiens, Harmonizome dataset LINCS L1000 CMAP Chemical Perturbation Consensus Signatures

Set type: small molecule perturbation
Association: gene-small molecule associations by differential expression of gene following small molecule perturbation
Measurement: gene expression by L1000 assay

Increased expression (255):
LYPD3, PCDHB6, TMEM127, NECTIN2, CDK5R1, POMT2, KIF5C, HOXC13, PCDHB13, OVOL1, CCDC92, PRKCG, AKT1, SERINC3, TNP1, EFNB3, TGM3, ADGRG1, PDGFB, PARN, TGM1, ACTL7A, CIRBP, TSPAN14, CRCT1,
IDUA, ZNF586, KLK13, CATSPERZ, TNN, LCN1, TSEN34, RPS9, CES1, TREX2, GRIK5, IL36RN, SLURP1, ARHGEF11, PCDHB3, DNPEP, CACFD1, CPTP, AGPAT2, TFF1, IVL, SFMBT1, KIF21B, FGF21, FNDC11,
PSORS1C2, SLC35H1, BTN2A3P, SLIT1, LRRC20, BAIAP2, NKX3-1, GOLM1, ITPKC, NOP53, NSMF, H1-1, SLC68A1, PODXL2, SOD3, DEFB4A, KLK14, TPSD1, PFKFB1, S100G, MAL, DPYSL2, SLC67A1, NAB1, BUD23,
GPR173, DISC1, MCL1, GPM6B, ADAM29, ACRV1, CASKIN2, ERF, CSF3, RPL11, CCDC70, TGM5, GNPDA1, SPINT3, TRAPPC8, PTGES, ANGPTL8, FGF18, SLC10A3, IGF2-AS, CTSD, IL36A, RAB11FIP5, SOX5, WNT11,
ACSBG2, ATP9B, PCDHB11, CLUL1, EPPK1, MALL, RECQL5, CAVIN3, PCDHGA9, ATG3, CDSN, FMNL1, BABAM2, TGFBI, ALOX12, DHX34, EEF1D, CLDN9, SOX21, ALDH4A1, RHOD, MBL1P, SPTBN2, ZBTB7B, RAB11B,
ZNF821, PRRG3, PCDHB12, PRPF19, AQP7, SCNN1D, KHDRBS1, CARD14, TSSK2, CBX2, NMRK2, GPR137B, TMEM222, KLK12, COL9A1, HIF1AN, TNFRSF21, SLC12A4, CIB2, IGF1, SPCS3, CDH18, TOP6BL, ATP6AP1, HYAL4,
MYL2, TMEM151B, PRM2, C4BPB, CHRNB2, F2RL1, PMVK, ANKRD40, MMP19, GAS2, SLC22A7, ADGRB1, RAMP3, MATN3, CYTH2, RAP1B, PRR36, GPRC5C, ZNF8, ERG28, TAF6L, CRIP2, LGI2, CRISPLD2, AMPH,
PIEZO2, BMP5, ACTL7B, BAG1, MPDZ, RARG, PEX2, ODF1, LIF, DKKL1, PPRC1, CELP, NSG1, ARR3, UNC119, FNDC8, CASZ1, SPRR2B, PRR34, SEMA4F, EGR2, PCDH1, EEF2, IRF4, PSAP,
RBMXL2, MAFB, CHSY1, PRM1, RTN1, ANXA5, LILRB3, SLC12A9, C22orf31, IDH3G, KCNQ2, HNRNPD, SLC35C1, OXT, EMX1, TEX28, SCNN1B, HDAC4, ACR, SLC38A12, PYGO1, RBFOX1, SLPI, ROS1, MRPL41,
CIDEA, ABCA12, ALOXE3, PTK6, CHPF, ARFRP1, MTHFSD, OR1A1, PCDHA6, NFKBIE, AANAT, SH3GL3, TRPV4, AGPAT4, GJB1, SLC3A2, PTGDS, ROBO4, KCTD17, GPAA1, MCMBP, SPINT1, PRDM8, LAMB3, NOP14,
YIPF3, PALM, CTNS, GLRA2, IBA57

Decreased expression (233):
ARHGAP22, ANKRD6, ABCB7, UNC5C, MINAR1, CDC27, NEU3, DENND4A, APOC1, PIN4, TSHR, BCKDHB, MAPK1, NECAP2, VPS33B, ATG10, CSF3R, FOXE1, CXCL10, GCLM, ZNF85, AMPD3, ATP8B4, ANKRD13C-DT, RBL2,
MACROH2A1, TTLL7, DMD, DCAF13, ADAMDEC1, PHKA1, DPY19L2P2, TCEAL1, GSAP, ITPR1, CAB39L, PLAAT4, HDHD5, RANBP10, NSMCE4A, SPTA1, TEX15, USP18, GABPA, NR3C2, TLR1, MTM1, GJA1, HIPK3, TPCN1,
LNPEP, LHPP, MUC7, IFIH1, ZNF484, RRAGB, RFC4, MYOC, GBE1, ERMAP, WDR59, GCLC, CDKL1, TOPORS, KIF4A, SP100, LINC02249, PLAC1, ZNF93, CES3, FYB1, SCARF1, LRRC37A4P, MAPK10, CDKL3,
APIP, IKZF2, PEX11A, ZNF254, GSTM4, ARHGEF6, KCNJ16, DDO, NUP133, DLG2, CKS1B, NEK2, RAD21, IKBKB, LINC00339, MATCAP2, DDX47, TMEM147-AS1, DNASE2B, ZNF273, LMOD1, MINPP1, WRAP73, SATB1, GLRB,
CEP350, NIPAL3, PCBP2, MRPL39, SLC27A6, SETMAR, CSF1, PRAMEF10, PAXBP1, KCTD20, H1-6, IFFO1, APOOL, ZNF74, NAA15, MT3, SNRPA1, PCID2, PTTG1, DEPDC1, POLR2C, ZNF22, GNA12, RGS4, XAF1,
UBR2, TRIM23, GABRA6, PCLAF, PSRC1, NID2, SPEG, ARMCX2, SH3BGRL, NPAS3, TCEAL9, MELK, DIRAS3, PSG9, GABRB1, DEPTOR, LPXN, MORC4, SLC25A17, PTPRC, GYPA, KIF13A, M6PR, LRRC14, RUFY3,
TULP3, USP15, PTPN22, H2AX, ORC3, SCAMP1, NAXD, ALOX5AP, BANF1, MRNIP, AQR, TSPOAP1, PPP1R3C, TIAL1, AGFG2, DGKI, TRIM24, PDE8B, SAMSN1, MRPL48, SMG8, DERA, CDKN2A, ASIC1, CEP170,
CRKL, MYF5, LDLRAD4, SLC16A2, GNPAT, APOBEC3B, CCL14, GSPT2, HTN3, CD33, CCNB1, RPRD1A, ARMCX1, NUP205, TMEM231, PTGDR2, OGFRL1, TOP2A, MRPL40, KIF20A, PRC1, SNRPD3, MAPK14, EDEM3, MSTN,
DCSTAMP, SLC23A2, SLC20A2, KCTD3, AMT, ZC3HAV1, PLAAT2, RIC8B, RUNX2, KAT2B, TFB1M, CROCCP2, PADI2, EIF2B3, TGFBR1, SULF1, TREM2, DRD1, CUL4A, PIK3R1, SMURF2, SDHAF3, SEC61G, APOBEC3G, ZFY,
CYSLTR2, CSTF2, SRRM1, DNAJC9, ACAD8, PRPF18, VEGFC, HMGB1
